# Clozapine

Organism: Homo sapiens
Source: Enrichr library Proteomics Drug Atlas 2023
Set type: proteins whose abundance changes after treatment with a compound
Resource: https://www.nature.com/articles/s41587-022-01539-0

Up-regulated or higher (149):
- CROCC2 (ciliary rootlet coiled-coil, rootletin family member 2)
- TIMM13 (translocase of inner mitochondrial membrane 13)
- TEN1 (TEN1 subunit of CST complex)
- LMX1B (LIM homeobox transcription factor 1 beta)
- INPP5E (inositol polyphosphate-5-phosphatase E)
- LRP5 (LDL receptor related protein 5)
- NRM (nurim)
- EIF4EBP1 (eukaryotic translation initiation factor 4E binding protein 1)
- TSPAN3 (tetraspanin 3)
- ILRUN (inflammation and lipid regulator with UBA-like and NBR1-like domains)
- ACTBL2 (actin beta like 2)
- MEX3A (mex-3 RNA binding family member A)
- SMAP1 (small ArfGAP 1)
- NEB (nebulin)
- CDR2 (cerebellar degeneration related protein 2)
- SEMA4G (semaphorin 4G)
- PARP9 (poly(ADP-ribose) polymerase family member 9)
- SGSH (N-sulfoglucosamine sulfohydrolase)
- TUBAL3 (tubulin alpha like 3)
- CALU (calumenin)
- VASN (vasorin)
- PICK1 (protein interacting with PRKCA 1)
- FPGT (fucose-1-phosphate guanylyltransferase)
- CHCHD4 (coiled-coil-helix-coiled-coil-helix domain containing 4)
- GCH1 (GTP cyclohydrolase 1)
- FGF2 (fibroblast growth factor 2)
- HPCAL4 (hippocalcin like 4)
- ATP5F1D (ATP synthase F1 subunit delta)
- ZNF692 (zinc finger protein 692)
- PMVK (phosphomevalonate kinase)
- TXNDC11 (thioredoxin domain containing 11)
- PTTG1IP (PTTG1 interacting protein)
- TJP3 (tight junction protein 3)
- MYRF (myelin regulatory factor)
- HRH1 (histamine receptor H1)
- BSDC1 (BSD domain containing 1)
- GAS2L1 (growth arrest specific 2 like 1)
- PRIMPOL (primase and DNA directed polymerase)
- TTLL4 (tubulin tyrosine ligase like 4)
- ID1 (inhibitor of DNA binding 1)
- UCHL5 (ubiquitin C-terminal hydrolase L5)
- POC1B (POC1 centriolar protein B)
- ADGRG6 (adhesion G protein-coupled receptor G6)
- MKS1 (MKS transition zone complex subunit 1)
- OPTN (optineurin)
- CENPP (centromere protein P)
- PGLS (6-phosphogluconolactonase)
- TANGO2 (transport and golgi organization 2 homolog)
- CDKN1C (cyclin dependent kinase inhibitor 1C)
- ZSWIM1 (zinc finger SWIM-type containing 1)
- H1-0 (H1.0 linker histone)
- CNNM1 (cyclin and CBS domain divalent metal cation transport mediator 1)
- RASSF2 (Ras association domain family member 2)
- KCTD17 (potassium channel tetramerization domain containing 17)
- AZI2 (5-azacytidine induced 2)
- BLOC1S6 (biogenesis of lysosomal organelles complex 1 subunit 6)
- KDM4D (lysine demethylase 4D)
- ERC2 (ELKS/RAB6-interacting/CAST family member 2)
- HES1 (hes family bHLH transcription factor 1)
- SCNN1A (sodium channel epithelial 1 subunit alpha)
- HIVEP2 (HIVEP zinc finger 2)
- COMMD6 (COMM domain containing 6)
- NCOA4 (nuclear receptor coactivator 4)
- COA6 (cytochrome c oxidase assembly factor 6)
- AASDH (aminoadipate-semialdehyde dehydrogenase)
- DOP1B (DOP1 leucine zipper like protein B)
- SCARB1 (scavenger receptor class B member 1)
- NIN (ninein)
- TTC38 (tetratricopeptide repeat domain 38)
- KSR1 (kinase suppressor of ras 1)
- ZSCAN26 (zinc finger and SCAN domain containing 26)
- NUCKS1 (nuclear casein kinase and cyclin dependent kinase substrate 1)
- PLAUR (plasminogen activator, urokinase receptor)
- RUNDC1 (RUN domain containing 1)
- DOCK3 (dedicator of cytokinesis 3)
- ZMAT5 (zinc finger matrin-type 5)
- PCDH1 (protocadherin 1)
- FTL (ferritin light chain)
- NDFIP1 (Nedd4 family interacting protein 1)
- S100A14 (S100 calcium binding protein A14)
- TMUB2 (transmembrane and ubiquitin like domain containing 2)
- SMPD2 (sphingomyelin phosphodiesterase 2)
- SP100 (SP100 nuclear body protein)
- BMPR1A (bone morphogenetic protein receptor type 1A)
- RASSF8 (Ras association domain family member 8)
- MSLN (mesothelin)
- ATP5PF (ATP synthase peripheral stalk subunit F6)
- DNLZ (DNL-type zinc finger)
- AFF1 (ALF transcription elongation factor 1)
- ARL15 (ARF like GTPase 15)
- BRD8 (bromodomain containing 8)
- KLHL23 (kelch like family member 23)
- MFSD8 (major facilitator superfamily domain containing 8)
- NDRG1 (N-myc downstream regulated 1)
- NR1D2 (nuclear receptor subfamily 1 group D member 2)
- SDCBP (syndecan binding protein)
- CD63 (CD63 molecule)
- PFKFB4 (6-phosphofructo-2-kinase/fructose-2,6-biphosphatase 4)
- UBQLN2 (ubiquilin 2)
- KIF13B (kinesin family member 13B)
- NAV3 (neuron navigator 3)
- KMT2B (lysine methyltransferase 2B)
- TNFRSF6B (TNF receptor superfamily member 6b)
- JRK (Jrk helix-turn-helix protein)
- JPT1 (Jupiter microtubule associated homolog 1)
- CHKB (choline kinase beta)
- TAPBP (TAP binding protein)
- AASS (aminoadipate-semialdehyde synthase)
- INHBA (inhibin subunit beta A)
- MIF4GD (MIF4G domain containing)
- HSCB (HscB mitochondrial iron-sulfur cluster cochaperone)
- FDFT1 (farnesyl-diphosphate farnesyltransferase 1)
- PARP3 (poly(ADP-ribose) polymerase family member 3)
- CYB5A (cytochrome b5 type A)
- PIGK (phosphatidylinositol glycan anchor biosynthesis class K)
- ATXN1L (ataxin 1 like)
- TRIM62 (tripartite motif containing 62)
- PAQR7 (progestin and adipoQ receptor family member 7)
- ATXN7L3 (ataxin 7 like 3)
- PIP (prolactin induced protein)
- TACSTD2 (tumor associated calcium signal transducer 2)
- ZBTB41 (zinc finger and BTB domain containing 41)
- PRF1 (perforin 1)
- OTUB2 (OTU deubiquitinase, ubiquitin aldehyde binding 2)
- IGSF8 (immunoglobulin superfamily member 8)
- ITM2B (integral membrane protein 2B)
- ESAM (endothelial cell adhesion molecule)
- TYRO3 (TYRO3 protein tyrosine kinase)
- ATF3 (activating transcription factor 3)
- ZSCAN25 (zinc finger and SCAN domain containing 25)
- CALM2 (calmodulin 2)
- LOXL2 (lysyl oxidase like 2)
- SLC3A2 (solute carrier family 3 member 2)
- VSNL1 (visinin like 1)
- VAV1 (vav guanine nucleotide exchange factor 1)
- ALDOC (aldolase, fructose-bisphosphate C)
- SCD (stearoyl-CoA desaturase)
- TMEM59 (transmembrane protein 59)
- TNFRSF10D (TNF receptor superfamily member 10d)
- NDFIP2 (Nedd4 family interacting protein 2)
- USP33 (ubiquitin specific peptidase 33)
- TULP3 (TUB like protein 3)
- RAD52 (RAD52 DNA repair protein)
- LRP10 (LDL receptor related protein 10)
- ONECUT3 (one cut homeobox 3)
- PAIP2 (poly(A) binding protein interacting protein 2)
- IL10RB (interleukin 10 receptor subunit beta)
- NEK4 (NIMA related kinase 4)
- AMMECR1 (AMMECR nuclear protein 1)

Down-regulated or lower (147):
ABAT, ABHD17A, AGTPBP1, AP5Z1, ARHGAP22, ASAH1, ASB1, ATP8B3, AUNIP, B4GALT5, BAHCC1, BAIAP2, BDNF, BDP1, BTBD3, CARD19, CC2D2A, CCDC158, CCN1, CCNQ, CDC25A, CDX2, CEBPA, CERK, CHCHD1,
COQ2, CSNK1G2, CYTH3, DENND4B, DKK1, DNAJC6, DOCK11, DONSON, DRC4, ECHS1, ENTPD2, ENTR1, EWSR1, F3, FAM135A, FASTKD3, FBXO45, FSIP2, FUNDC1, GALNT14, GATAD1, GLT8D1, GLUL, GTF3A, HBS1L,
HLA-C, HMCN1, HSPA14, ICOSLG, KNSTRN, LETMD1, LRATD2, LRP4, LYST, MCOLN3, MINDY4, MLYCD, MPC2, MRPL13, MRPL14, MRPL16, MRPL23, MRPL27, MRPL28, MRPL3, MRPL30, MRPL32, MRPL33, MRPL34, MRPL37,
MRPL38, MRPL41, MRPL42, MRPL48, MRPL51, MRPS14, MRPS30, MTRF1L, MYNN, NAAA, NAGPA, NDUFS5, NLRC3, NPRL2, NUDT6, OSER1, PEX12, PHLPP2, PIAS2, PLEKHG2, POP5, PPT1, PPTC7, PRMT9, PUSL1,
RAP1B, RAPGEF5, RCE1, RNF13, RNF6, RTN4R, RTN4RL2, SAP30L, SGCB, SH3RF2, SLC10A4, SLC16A10, SLC2A4RG, SLC38A10, SLC38A9, SLC39A3, SLC9A1, SUSD2, TBC1D30, TC2N, TIGD5, TLCD4, TMEM208, TMEM70, TNS1,
TRMT2B, TRPT1, TTBK2, TTC17, UGCG, UNC13C, USP30, VWA3B, WDR5B, WNT10B, ZBTB47, ZBTB8A, ZDHHC3, ZFAND6, ZHX3, ZNF341, ZNF524, ZNF526, ZNF57, ZNF776, ZRANB1, ZRSR2
